Organism: Homo sapiens
Source: Enrichr library RummaGEO DrugPerturbations 2025
Set type: genes differentially expressed after treatment with a drug or compound
Resource: https://rummageo.com/

Up-regulated or higher (46):
ALPK3, APOC2, BAHCC1, CD160, CD93, CLU, COPZ2, CSAG1, CT45A10, CTAG2, CTAGE1, FBXO32, FRZB, FTH1, GADD45G, GADL1, GAGE12F, GNG11, GPER1, H1-0, IFI27, ISG20, KIAA0930, LDLRAD2, LRRN3,
MYADML2, MYL9, NQO1, NSG1, PAGE2B, PLS3, RBP1, RTL4, S100B, S100P, SEPTIN5, SLC17A9, TCEAL9, TCFL5, TFF3, TIMP2, TKTL1, TSPY10, TSPY2, UCHL1, XAGE1A

Down-regulated or lower (9):
- ASNS (asparagine synthetase (glutamine-hydrolyzing))
- CBX6 (chromobox 6)
- DNAH8 (dynein axonemal heavy chain 8)
- GNPDA1 (glucosamine-6-phosphate deaminase 1)
- HOXA4 (homeobox A4)
- MRPS27 (mitochondrial ribosomal protein S27)
- PAG1 (phosphoprotein membrane anchor with glycosphingolipid microdomains 1)
- RASSF3 (Ras association domain family member 3)
- ZDHHC7 (zDHHC palmitoyltransferase 7)

Gene set: GSE188570,GSE188571 3 V 2 DECITABINE HUMAN
Study: GSE188570, GSE188571
